Organism: Homo sapiens
Source: Enrichr library LINCS L1000 Chem Pert Consensus Sigs
Set type: genes differentially expressed after treatment with a drug or compound
Resource: https://maayanlab.cloud/sigcom-lincs/#/Download

Up-regulated or higher (247):
A2M, ADAMTS1, ADGRL2, AGO2, AGPS, AKAP12, ALCAM, ALDH1A2, AMMECR1, ANPEP, ANXA1, ASCL1, ASRGL1, ATP2A2, AXL, BASP1, BICC1, BIN1, BOP1, BTBD3, C3, C7, CA2, CADM1, CAST,
CBS, CCNB2, CD200, CDCP1, CELSR1, CHL1, CHPT1, CHST11, CHST2, CKB, CLDN10, CNP, COLEC11, CORO1C, CPA3, CPM, CSE1L, CTSG, CXCL1, CXCL8, CYBA, CYP4B1, DCN, DDX21, DEFB1,
DKK3, DLC1, DLD, DLK1, DOCK4, DUSP5, DYNC1H1, EDNRA, EGFR, EGR2, EIF5, EIF5A, ELL2, ENPP2, EPN2, EREG, ESRP1, ETS2, EXOSC4, F3, FABP5, FAM107A, FAM3C, FARSA, FASN,
FGFR3, FJX1, FMO2, FOSL1, FOXF1, GDF15, GLRX2, GLRX3, GNAI1, GNAS, GNG11, GPNMB, GREB1, GSTT1, HEY1, HMBS, HMGA1, HNRNPM, HOMER1, HSD11B1, HSPA8, ID1, ID4, IDO1, IER3,
IGF1, IL1R1, IL6ST, IMPDH2, ITM2A, KLF4, KLK10, KLK11, KLK6, KRT18, KRT19, KRT7, KRT8, LAMA5, LAPTM4B, LCN2, LPXN, LTF, LXN, MAF, MAFF, MAGEA12, MAGEA3, MAGEA6, MAOB,
MAP3K5, MAP7, MCOLN1, MET, MGLL, MICALL1, MITF, MLPH, MPO, MSMB, MTCL1, MUC16, MYC, MYH10, MYL4, NBL1, NCAM1, NCOR2, NEBL, NNMT, NOC3L, NOLC1, NPAS2, NPY, NUP85,
ODC1, OGN, OLFM4, P3H2, PABPC4, PCDH9, PDLIM5, PEG3, PITPNC1, PLCL1, PLPP3, PLTP, PMP22, PNKP, POLR2I, PON2, POU2AF1, PPIF, PPP1R15A, PPP3CA, PRG2, PRKAR2B, PRMT1, PRNP, PRUNE2,
PSMB8, PSMD8, PTN, PTPN7, PTPRD, PUF60, QPCT, RAI2, RAPGEF2, RCN1, RELN, RGCC, RHOBTB3, RPS6KA2, RRP12, RRP8, RUBCNL, RUVBL2, SATB2, SCGB1A1, SCGB2A1, SEMA3B, SEMA5A, SERPINA1, SFPQ,
SFTPC, SHTN1, SIK1, SLC1A5, SLC39A8, SLC47A1, SLC48A1, SLC75A1, SLC7A11, SMAD1, SOSTDC1, SPON1, SPRR3, SPRY1, SRGN, STK32B, TACC2, TACSTD2, TAL1, TATDN2, TBX3, TCF21, TESC, TF, TFF3,
TFPI2, TGM2, TIAM1, TM4SF1, TM9SF3, TRIP13, TSR1, TTN, TUBB2A, TUBB3, TUBB4B, TXNL4B, UBE2S, UGT2B28, UQCRFS1, VAT1, WNT5A, WSB2, YBX3, YWHAH, ZBTB16, ZBTB20

Down-regulated or lower (246):
ABCC3, ACKR3, ACTL6A, ADCY9, ADGRG2, ADIPOQ, ALB, ALDOC, AMIGO2, ANXA6, ARL14, ARMCX6, ASPN, ATP6V0E1, ATP6V1G1, ATRAID, BCHE, BCL11B, BNIP3L, BRIP1, BST2, BTN3A1, BTN3A3, C1GALT1, C2CD5,
CAMLG, CANT1, CAPN2, CCL5, CCNB1IP1, CCNE2, CCNG2, CD96, CDIPT, CDK5RAP3, CDR2, CETN2, CKAP2, CLCA2, CLGN, CLIC3, CLTB, COL10A1, COMP, CRYBG1, CSRP2, CTSS, CUTA, CYB561, CYP26B1,
DHRS1, DPM3, DYNLT1, E2F8, EFEMP1, EFHD1, EFNA3, EIF1AY, EIF2AK1, EN1, F5, FABP1, FAM162A, FAM8A1, FBXO11, FDPS, FIS1, GALNT10, GALNT6, GALT, GATA6, GCH1, GCNT1, GIMAP4, GLO1,
GLS, GNLY, GPR65, GSDMB, GSTA4, GSTK1, HBP1, HERC5, HMGCS1, HMGN4, HOPX, HOXC10, HOXC6, HSDL2, HSPA13, IFI30, IFI44, IFI44L, IFI6, IFIH1, IFIT1, IFITM1, IL11RA, IL1RN, INSIG2,
IQGAP2, ISG15, ITGAM, ITGB2, ITGBL1, ITM2B, JMJD6, KCTD12, KDM3A, KIF20A, KIF23, LAPTM4A, LDOC1, LEPROTL1, LPAR6, LRRFIP1, LTB, MAFB, MAP3K7CL, MAP3K8, MFAP2, MFAP5, MGP, MICB, MIS12,
MSMO1, MTMR11, MX1, MX2, MYBL1, MYL12B, N4BP1, NAT1, NDC80, NGRN, NKG7, NMT2, NPC2, NRBF2, NRN1, NSG1, NUPR1, NVL, ODAM, OPN3, OSER1, OSTM1, P4HA1, PACSIN2, PAM,
PAN2, PDIA3, PDLIM2, PGF, PHF20, PI3, PLAAT3, PLAAT4, PLOD2, PLSCR3, PLVAP, PLXNC1, PNMA2, POSTN, PPP2R5E, PPT1, PROM1, PRPH, PSMG2, PSPH, PTGER3, PTGER4, PTTG1IP, PYCARD, RAB29,
RAD51AP1, RAP1GAP2, RAP2A, RASGRP1, RBM8A, RBPMS, REEP1, RFNG, RFX5, RGS16, RNF5, RP2, RPA3, RPS4Y1, RPS6KA1, RSAD2, RSBN1, RTN3, S100A7, SAP30, SCGB2A2, SCPEP1, SDC1, SH3BGRL, SH3YL1,
SHCBP1, SIGLEC1, SLC2A5, SLC39A14, SNAP23, SOX11, SPINK1, SPINK2, STK38L, SULF1, SULT1A1, SULT1C2, SULT2A1, SUN1, SV2C, TAGLN, TAX1BP1, TCF7L1, TFF2, TGDS, TIA1, TIMM9, TKTL1, TLR4, TMEM106C,
TMEM123, TMEM14A, TMEM97, TMSB15A, TNFRSF10B, TNFSF10, TNFSF4, TRAPPC3, TRIM22, TSPAN13, TTF2, TUFT1, TXNIP, VAMP3, VCAM1, VGLL4, VNN1, VPS28, XAF1, YPEL5, ZNF91

Set: Ro-08-2750
